# RS-100329

Organism: Homo sapiens
Source: Enrichr library LINCS L1000 Chem Pert Consensus Sigs
Set type: genes differentially expressed after treatment with a drug or compound
Resource: https://maayanlab.cloud/sigcom-lincs/#/Download

Up-regulated or higher (244):
REEP1, FSD1, RELN, GIMAP6, RAPGEF5, CLIC5, BAZ1A, INSM1, RGS16, RNF128, SLC30A1, SLC26A2, PLOD2, EIF5B, CENPE, TIMM9, PIP, TMED5, UCP2, ARL5A, PEG10, TPGS2, ODAM, VDAC1, MGAT2,
SORT1, INHBA, CXCL10, ANGPT2, TGFB1I1, RAB4A, CCDC86, JPT1, APOC2, FOXD1, CDKN3, BCL6, CYB5A, SELENOP, INSR, EVL, LRRFIP1, CDC20, YES1, SOX9, C1QTNF3, MAD2L1, NR2F2, PLXNA3, HEY1,
ACAT1, JCAD, GFI1, GDI1, MAGEA6, RHOBTB3, OXA1L, SUMO4, GOLGA8A, CHSY1, NECTIN3, RPS6KA3, VSIG4, GLS, DEPP1, GNG10, EDNRB, NT5DC2, TMEM131L, PCP4, LMO2, CCL21, C1QB, SOX11, PFN2,
IGFBP5, COL11A1, COX17, CDH2, DST, VCAM1, NRN1, TBC1D1, MKI67, TCTA, PLN, COL6A1, TMEM255A, ANKRD36, PLPP1, PRRG1, CP, TTLL7, BEX1, ALOX5, GALNT2, THSD7A, CXCL13, RAP1A, NID1,
SCG2, AGT, PAM, STMN2, TSFM, TXNDC9, PPIG, GCH1, TUBG1, EIF4G1, FABP5, PLXND1, EFEMP1, ATP10A, LOX, LTF, CDH6, TPX2, TMOD1, ASS1, CA12, VAMP5, TUBB6, IDH2, PLVAP,
SAMSN1, CDK2AP1, TSPAN7, MEOX2, SLC35A3, ITGBL1, OLR1, A2M, GRIA2, CCNE2, TBCB, SLC1A3, EFNA1, NAA15, ANOS1, MAGEA3, NCAM1, ST6GAL1, GRB2, ITPRID2, TAGLN, HSPA14, ELL2, PODXL, MTUS1,
NUSAP1, COL14A1, SYCP2, ATP6V0E2, TIMM17A, ASCL1, AP3S1, DHFR, CPD, DNAJA3, ID2, ARHGAP44, STARD7, CCNB2, L1CAM, DGKD, GEM, SCD5, PCLAF, RDX, LRIG1, RUFY3, CSRP1, TMSB15A, SDC2,
RGS13, NETO2, JMJD6, SNRPA1, PTGS2, TRIP13, FZD6, OTULINL, ASPN, ADGRF5, ALDH18A1, TNFSF10, EGR1, CTSH, SLPI, PPP2R3C, GNAS, PELO, UBL3, LEF1, OLFML3, GINS2, GPI, PEBP1, CADM1,
POSTN, COL18A1, CCL19, MPC2, PRPH, ITGAV, UTP3, CCL20, UCHL1, GABRE, BAMBI, CCN2, PTTG1, RRM2, TIMP3, HAPLN1, CKB, TFRC, CCN1, POLR2I, AQP1, FRZB, EGLN3, COX6B1, RTN1,
GPER1, TIMM8B, LRRC17, LYZ, MXRA7, SLC11A2, EPS8, B3GNT2, SPTSSA, DEPTOR, SMYD2, AKAP12, CHI3L1, KDR, NEDD4, CASP10, SERPINA3, IDH3A, LIF

Down-regulated or lower (246):
TBX3, CXCL1, ANO1, KRT5, ECM1, ATF3, FSTL1, KRT19, PDGFA, CHST15, CFD, JARID2, ZNF589, TFF1, LGALS4, TSPO, MFAP2, HSD11B1, CASP1, KRT17, CTSK, CDH1, MRS2, TOB1, HLA-F,
TRPS1, PAK1, ZC3H4, TUG1, HNRNPA1, CEACAM6, DDIT3, SERPINB5, TTN, CAV1, AGR2, XBP1, ABHD4, CD52, S100A14, PLBD1, KRT15, GPM6B, MAP7, TPSB2, NUDCD3, PDIA3, SQSTM1, ACAT2, GDI2,
ANXA6, UTP14A, NQO1, TYMP, MAD1L1, L1TD1, EIF3G, AUTS2, SERINC5, NOTCH2NLA, SPINK4, SIK1, FLNA, KRT7, PF4, S100P, CCK, IRF7, SDCBP, KRT6B, KRT6A, HSPA1A, SLC2A3, HOPX, AKR1B1,
TMEM268, PIR, CEBPG, TAOK3, SLC1A1, STK38, IFI6, ACSM3, GLDC, HEPH, PEG3, KRT18, ZNF232, ZSCAN18, PEMT, HMOX1, NANOG, KCNJ15, GAS6, NLRP2, ATP2A3, HMG20B, ATP6V1D, SLC7A7, CXCR4,
GDF3, IFITM1, CTSL, SLC7A11, DLD, IFI16, HLA-B, TM4SF4, KRT14, TESC, AKR1C3, LITAF, OPN3, MCL1, PDGFRA, FST, PTPRE, EXT1, TFAP2C, BASP1, GDF15, WLS, MOCOS, PDLIM4, CEP57,
HPGD, ADAM8, HSPA8, NOP53, NBL1, ZNF721, FRAT2, PERP, MGLL, HTATIP2, CLTB, NELL2, CIAO3, SLC3A2, CCN5, IRS2, FGR, ARHGAP25, AHNAK, TCEA1, MACF1, MYLIP, HLA-C, BLNK, TRIP6,
ALOX15B, RHOF, TGFA, KLK10, LEFTY1, TALDO1, NCF2, ZNF185, DNMT3B, ICAM2, ZFAND5, P3H2, HSD17B11, PLPP3, ZBTB20, F3, BTG1, EIF5A, HLA-DQA1, ABL1, STK24, PCSK1N, PRR7, HERPUD1, SPINT2,
PKP1, PPBP, RFNG, SMARCA2, WASHC4, IL1B, MMP1, AKR1B10, TP63, PLGRKT, FZD5, MR1, MAP3K5, VNN1, BAX, MBP, PHIP, DUSP1, HAL, CXCL8, UPP1, PIK3CD, SPON2, TSPAN8, RCN1,
CALML3, SLC27A3, DDIT4, S100A12, PTPRN2, DLK1, SRGN, RNF167, FKBP11, PSIP1, LIN28A, NINJ2, WNT5B, CD9, IFRD1, GABRP, MLPH, RASGRP2, PJA1, TPBG, CLC, LSP1, ANXA1, TPSAB1, MMP3,
NEBL, CPA3, UNC13B, MMP12, RNF19B, CSTA, TXNIP, ITM2C, FMOD, FAM131A, LTA4H, PSMB8, TRIM29, ABLIM1, RABGAP1L, LYPD3, PLEKHA5, IFT27, IFI27, NEK9, ERAP1
